Organism: Homo sapiens
Source: Enrichr library LINCS L1000 Chem Pert
Set type: genes differentially expressed after treatment with a drug or compound
Resource: https://clue.io/

Up-regulated or higher (62):
ABCC5, CDC25B, BEX4, LHCGR, ZNF821, TMEM132A, TCF7, ZNF329, CLEC10A, ARID4B, TBC1D1, NOP14-AS1, HNRNPA3, CALY, CLDND1, CASP1, COMMD8, ERBIN, RBCK1, EXT1, TALDO1, SLC27A3, COX7C, TCF12, PAX4,
KLK13, PGGT1B, TANC2, JPT2, ASCL2, JUN, ATP6V0A1, AP3B1, ITCH, OSBPL3, IGF1R, SHTN1, ITGBL1, DNAJC24, COL4A3, BNIP3, ITPK1, CDC42EP4, ZWILCH, ELAC2, HMGA2, SYNRG, OGT, RASA1, ATOSB,
ZWINT, BNIP3L, NFIB, ALDH1A3, C5, ZSWIM8, ICAM1, NR0B2, GOLPH3, HACL2, NCK1, ATP1B1

Down-regulated or lower (79):
- ABCC6 (ATP binding cassette subfamily C member 6)
- ACTR5 (actin related protein 5)
- ADRB3 (adrenoceptor beta 3)
- AGK (acylglycerol kinase)
- AGRN (agrin)
- AK2 (adenylate kinase 2)
- APMAP (adipocyte plasma membrane associated protein)
- APOC1 (apolipoprotein C1)
- APPBP2 (amyloid beta precursor protein binding protein 2)
- ARID1A (AT-rich interaction domain 1A)
- ASIC2 (acid sensing ion channel subunit 2)
- ATP2C1 (ATPase secretory pathway Ca2+ transporting 1)
- BACE2 (beta-secretase 2)
- BAD (BCL2 associated agonist of cell death)
- BLTP1 (bridge-like lipid transfer protein family member 1)
- CALML4 (calmodulin like 4)
- CALML5 (calmodulin like 5)
- CALU (calumenin)
- CAMSAP1 (calmodulin regulated spectrin associated protein 1)
- CANX (calnexin)
- CCL5 (C-C motif chemokine ligand 5)
- CCNB2 (cyclin B2)
- CDC14B (cell division cycle 14B)
- CDKN2AIP (CDKN2A interacting protein)
- CEP85 (centrosomal protein 85)
- CLCA2 (chloride channel accessory 2)
- CLEC16A (C-type lectin domain containing 16A)
- CLN5 (CLN5 lysosomal BMP synthase)
- CMKLR1 (chemerin chemokine-like receptor 1)
- CNOT8 (CCR4-NOT transcription complex subunit 8)
- COG7 (component of oligomeric golgi complex 7)
- COPS8 (COP9 signalosome subunit 8)
- CTSE (cathepsin E)
- DAXX (death domain associated protein)
- DMTF1 (cyclin D binding myb like transcription factor 1)
- DR1 (down-regulator of transcription 1)
- DSN1 (DSN1 component of MIS12 kinetochore complex)
- EHMT1 (euchromatic histone lysine methyltransferase 1)
- ESRRA (estrogen related receptor alpha)
- FAM13A (family with sequence similarity 13 member A)
- FCHO1 (FCH and mu domain containing endocytic adaptor 1)
- FGF18 (fibroblast growth factor 18)
- FKBP1A (FKBP prolyl isomerase 1A)
- FN1 (fibronectin 1)
- FOXO4 (forkhead box O4)
- GABRR2 (gamma-aminobutyric acid type A receptor subunit rho2)
- GATA3 (GATA binding protein 3)
- GCAT (glycine C-acetyltransferase)
- GNAS (GNAS complex locus)
- GNAT1 (G protein subunit alpha transducin 1)
- H2BC21 (H2B clustered histone 21)
- HCN2 (hyperpolarization activated cyclic nucleotide gated potassium and sodium channel 2)
- HNRNPH2 (heterogeneous nuclear ribonucleoprotein H2)
- HSPH1 (heat shock protein family H (Hsp110) member 1)
- ICAM3 (intercellular adhesion molecule 3)
- IGHM (immunoglobulin heavy constant mu)
- KLHL21 (kelch like family member 21)
- KRT10 (keratin 10)
- MBD1 (methyl-CpG binding domain protein 1)
- ME2 (malic enzyme 2)
- MELK (maternal embryonic leucine zipper kinase)
- MICALL1 (MICAL like 1)
- MRPL15 (mitochondrial ribosomal protein L15)
- MVB12B (multivesicular body subunit 12B)
- NPR2 (natriuretic peptide receptor 2)
- NPY (neuropeptide Y)
- NUP62 (nucleoporin 62)
- OLFML2B (olfactomedin like 2B)
- PKLR (pyruvate kinase L/R)
- PLXNA1 (plexin A1)
- PMEPA1 (prostate transmembrane protein, androgen induced 1)
- PNLIPRP2 (pancreatic lipase related protein 2 (gene/pseudogene))
- PREPL (prolyl endopeptidase like)
- SF1 (splicing factor 1)
- SOX11 (SRY-box transcription factor 11)
- TEX264 (testis expressed 264, ER-phagy receptor)
- TIAM1 (TIAM Rac1 associated GEF 1)
- TMEM230 (transmembrane protein 230)
- TSPAN3 (tetraspanin 3)

Set: CPC006 SW620 6H-BRD-K71726959-122.55
